Set: CPSF6
Species: Homo sapiens
Database: Harmonizome dataset CM4AI KOLF21J CRISPRi Gene Perturbation Atlas
Description: cleavage and polyadenylation specific factor 6, 68kDa. The protein encoded by this gene is one subunit of a cleavage factor required for 3' RNA cleavage and polyadenylation processing. The interaction of the protein with the RNA is one of the earliest steps in the assembly of the 3' end processing complex and facilitates the recruitment of other processing factors. The cleavage factor complex is composed of four polypeptides. This gene encodes the 68kD subunit. It has a domain organization reminiscent of spliceosomal proteins. [provided by RefSeq, Jul 2008] (NCBI Entrez Gene Database, 11052)
Set type: gene perturbation
Association: gene-gene perturbation associations by differential expression of gene A following perturbation of gene B
Measurement: gene expression by RNA-seq

Increased expression (291):
ADRA2B, SPR, HYAL1, H2BC5, CES2, KCNH2, DXO, SLC12A1, CPT1B, EFCAB5, EMC7, TMEM167B, KCTD13, MOAP1, ARFIP2, SLC2A14, SEMA6D, RBM43, ZBTB10, DELE1, LOX, USP26, PARP9, SMN2, STKLD1,
IFIT3, ENPP6, GCLM, CFAP74, PIGW, SWT1, WSCD1, DDX60L, SAXO1, OASL, PCDHA4, TMEM229B, CTBS, SPSB3, C2orf68, ARHGDIG, GUCA1A, DDX49, PTPRE, JAG1, OR52H1, SULT1A1, HNRNPA1L2, NAGS, MYOM1,
SLC23A1, TNFAIP3, LFNG, CA7, ADAMTSL3, GUCY2F, FSCN3, SLCO1B1, RGPD1, KCNE3, PRX, KCNJ4, MRPL41, PI16, HPCAL4, LRRTM2, EGFL6, DHX58, TMEM176B, ZEB2, GFRA3, ATXN7L2, MBLAC2, CYB561D1, GPR155,
CASP9, CR1, DUSP13B, SHFL, CCDC9B, RAMAC, WASHC3, RIOX2, RUSF1, BORCS6, PLPP6, ELFN1, HAO1, FKBP6, CLDN15, STMN2, HS1BP3, ADSS1, SMIM41, H2AC13, DRC3, PEX39, DYNLT5, H4C16, NUDT4B,
CCNP, STPG4, UPK3BL1, CASTOR1, TOGARAM2, SMIM29, PIERCE2, CFAP77, CFAP418, STX1A, LMNTD1, C1QTNF4, SEMA3F, PDE1A, HBQ1, INAFM1, DTX1, FLT3LG, ZNF579, ZNF570, NPIPB9, CYB561A3, CUL7, ACTA1, BBS2,
SPDYE16, DNMBP, LENG1, TRIM38, ACTL6B, ARMC5, DOK7, SPATA20, ARMCX5-GPRASP2, NGEF, KIFAP3, ZBTB22, BEST1, MTMR14, PLB1, CPAMD8, S100G, PCDHB16, CR2, AK1, FAM222A, ZNF784, LRRIQ3, FAM163B, KLF6,
WDR47, RPL6, FBP1, CDH10, MAGEE1, LYL1, MROH9, EFHD1, SEC14L4, CLRN1, GRK5, CEBPA, FZD4, WDR72, CNBD2, APBA1, TMEM74B, FRZB, NANP, IGFBP3, TCEA3, SLC14A2, RAP1GAP, NLRC3, HDAC10,
CERS3, FOS, PCDH15, PCDH17, CDH20, PBLD, C1orf105, NBPF26, MAP1LC3B2, KLHL14, CASQ1, CNRIP1, PATL2, SYT9, TMEM255A, FTCDNL1, DLGAP3, NLRP14, FLRT1, CD27, INCA1, PCBP4, MLIP, EGR2, CHRNA3,
CHRNA4, SVOP, USP35, MLXIPL, EPHA3, SMIM18, VWF, TSPYL6, IFFO2, PYGO1, CHST1, NEB, RAMP1, PRSS21, SMCO2, IDNK, RASGRF1, DEF6, ADAMTS14, PLCE1, ASTE1, MS4A12, CTDSP2, CRELD1, ZNF396,
POLG, CAB39L, DCHS1, TENM3, ATP8B3, COL15A1, COQ6, MANEAL, DAAM2, BMP1, GALR1, VCX, DPYSL5, CREB1, EFS, CACNG6, MOG, SNTG1, ZNF408, ANGPTL7, SMOX, SLC19A3, SGSH, GRIK1, ZNF736,
NOS2, MLKL, TK2, MMP9, ANGPTL2, CDYL2, ZNF563, AZU1, ACKR4, XYLT2, IL33, MGAT5B, ANGPTL1, ANGEL1, DCAF5, H2BC15, PPP2CA, RNF217, PRPSAP1, TMEM234, APMAP, GPI, CAD, DENND6A, PDHA1,
CEP72, TNFRSF10D, CPSF6, EFNB2, SUPT20H, XIAP, CEP152, ADGRL3, MERTK, IGFBP2, PGM1, ZSWIM4, FNDC3B, CLEC11A, NEIL1, TTC36

Decreased expression (100):
ALPK3, TBC1D23, PLEKHO1, ITSN2, ATP6V1H, FBXO30, MYO3A, PPP1R11, DIXDC1, GTF2F1, ZNF592, CIAO1, TICRR, MTX1, GRM4, CNTN4, RNF2, PRMT6, TCF3, HCCS, ANKZF1, FEM1A, TMEM218, IMPA1, PUS7L,
NFASC, CC2D1A, THSD7B, FRY, DDX17, STARD3, ADI1, TMEM232, STON1, JOSD1, RASL10B, GATB, ZFHX4, CEP250, TM2D2, RPGRIP1L, KLHL8, KLHL5, HDDC3, SH3GLB1, MRPL19, COPS2, KCMF1, TPCN1, AGAP4,
GPAM, BCKDK, PIK3R3, MTRR, CEP70, RALB, NEO1, RHOA, PFKP, RPP21, NUDT9, GLMP, SRF, AKAP17A, ATG14, GAN, ZNF443, VMA12, NAAA, H2AC16, PIAS4, CRELD2, AK5, ERCC6, PHF13,
BUB1B-PAK6, GNB1L, CHRDL1, TSSC4, ADAMTSL1, ALDH16A1, NME6, MRPS12, PXMP2, TPCN2, DAPK1, BNIP1, ZSWIM7, ZDHHC12, MRPL50, SNF8, SLC2A4RG, HSF2, NSMF, MLLT11, PEG10, SHISAL2B, GTF2IRD1, GNB5, NAPG
